# Smarcad1 Coordinates Immunity-Linked Organoids GSE127548 1

Organism: Mus musculus
Source: Enrichr library RNAseq Automatic GEO Signatures Mouse
Set type: genes differentially expressed between conditions of a GEO RNA-seq study

Up-regulated or higher (250):
Pmp22, Gas6, Ephb3, Defa22, Cul7, Paox, Kremen2, Mep1a, Cpq, Cd59b, 2610524H06Rik, Fam111a, Gm2427, Nos2, Vnn1, Zmat1, Gm42715, S100a11, Zbtb20, Epdr1, Gm44715, Plxnb1, Arrdc3, Tff2, Rdm1,
Gm8141, Poglut1, Anxa1, Bcam, Anxa5, Ces1c, Ypel3, Aim2, Echdc2, 1700007E05Rik, Gm6641, Metap1d, Ntn4, Hdac7, Slfn2, Rnase4, Rbms1, Defa33, Osr2, Zcchc3, Wdr31, Slfn10, Miga1, Bnip5, Bglap3,
C2cd4a, Cldn4, GM10040, Ang4, Hoxb8, Ca2, Pink1, Aplp1, Habp2, Zfp213, Zfp268, Gm2a, Rnf144b, Akr1d1, H2-T5, Sdc2, Me3, Hpd, Scn2b, Ddb2, Nxf7, Tfpi, Mmp7, Acta1, Bckdha,
Zfp760, Ptprd, Pik3ap1, Fmo1, Fbxo32, Cd83, Slc5a8, Rab3gap1, Khdc1a, Gm42785, Ubxn11, Tnfrsf23, Prkar2b, Prss30, Slc28a2, Ramp1, Limk2, Tgfbi, Itln1, Cnbd2, Rnps1, Cc2d2a, Srpk2, Serpina1b, Clps,
BC064078, Bmf, Pla2g2a, Tifa, Abcc5, Etfbkmt, Tmem117, Sfxn3, Reg3b, Wiz, Lysmd1, Noct, Camk2b, H2-M3, Tm4sf4, Sccpdh, Lbh, Paqr4, Smpdl3a, Arhgap31, Gcnt3, Edn1, Kirrel2, Sytl2, Lamc2,
Sord, Abca8b, Defa24, Gdpd3, Sox9, Ccdc69, Zfp943, Calml4, Gm2011, Pgghg, Clec2h, Chd9, Slc38a6, Bambi, Slfn4, Hsd17b2, Igf1r, Nicn1, Zfp697, Sema3c, Pnliprp2, Sun2, S100a6, Casp4, Lyz1,
Wls, Teddm3, Ces1g, Slc17a4, Tacc1, Slc22a21, Cpne8, Hpgd, Hmga1, Vmac, Sidt1, Cd177, C4bp, Rnf26rt, Eps8l1, Ift46, Cyp4f15, Cep85, Pnpla7, B3glct, Bace2, Sult1d1, Gcg, Defa41, Aqp1,
Nbl1, Rasd2, Bst1, Polm, Arhgef3, Tex13b, H2-T23, Tdg-ps2, Zfp991, Reg3g, Phyh, Cyp2e1, Pla2g4b, Glul, Prss23, Sema7a, F3, Gm5575, Bcas1, Clca4a, Gtf2b, Gm15459, Bmp3, Tbcel, Mfge8,
Gsta3, Decr2, Mbd1, Pgap6, Cubn, Magi2, Gvin1, Klhdc8b, Aspg, Penk, Defa20, Selenop, Ptprr, Hormad2, RP24-560O24.2, Ace2, Il1rn, Ddo, Mgat4c, Ca12, Txnip, Sos2, Slco1a6, Cfap53, Sgip1,
Tmem44, Eci1, Gm8113, Bex1, Vwa5a, Mxd4, Slc10a2, Pdzk1ip1, H2-T27, Prl2c2, Ca1, Gm28503, P2rx4, Elapor1, Ca8, Tdg-ps, Zfp938, Prelp, Gm37515, Angpt2, H2-T24, Sh3bgr, GM17555, Rpl39l, Defa32

Down-regulated or lower (250):
2200002J24Rik, 2410137M14Rik, Aacs, Aars1, Abcf2, AC139131.1, AC149090.1, Acot1, Acot11, Acsl5, Adamts10, Adgra3, Adgrd1, Adh6a, Adm2, Agpat4, Akirin1, Aldh18a1, Aldh1l1, Aldh1l2, Alkbh5, Alppl2, Ank, Ankrd9, Anks4b,
Apbb2, Apoa4, Aqp8, Por, Asns, Atf4, Atf5, Atp6v0c-ps2, Atrn, BC021767, Bco2, Bdh1, Bpnt1, Btbd9, Bysl, C2cd2l, Ca9, Capn11, Cars1, Casp6, Cbr1, Cbr3, Cd38, Cdc14b, Cdkn1a,
Cdr2, Chac1, Chuk, Ckb, Coro2a, Cpox, Cth, Ctrb1, Cyc1, Cyp4f14, Cyp4f16, Cyp51, D130043K22Rik, Ddit4, Dgat2, Dhcr7, Dlat, Dmbt1, Dnaaf9, Dnah2, Dnajb11, Dusp8, Dynlt2a2, E2f2, Efr3b,
Eif4ebp1, Elovl6, Emid1, Entpd7, Erdr1x, Ermard, Ero1a, Faah, Fabp1, Fdps, Flvcr1, Gale, Gfm1, Gjb2, Glo1, Glo1-ps, Gm10053, Gm14292, Gm15264, Gm16439, Gm20431, GM21967, Gm5776, Gm5913, Gm8203,
Gosr2, Got1, Gpd1, Gpd2, Gpi1, Gpt2, Gpx2, Grm4, Gstm3, Gstm4, Gstm6, H2-Q1, H2-Q10, H2-Q7, H2-T10, H2-T13, H2-T25, Hcn3, Hkdc1, Hmga1b, Hps3, Hsd17b13, Hspa8, Hyou1, Igf2bp3,
Insig1, Kbtbd11, Rbp2, Klhl2, Kpna2, Kpna2rt, Letm1, Lipg, Lonp1, Lrrc59, Lypd8, Lypd8l, Lyrm7, Manf, Mars1, Matn2, Mdh2, Mfsd2a, Moxd1, Msmo1, Mtg1, Mthfd1l, Mthfd2, Mttp, Mvd,
Nadsyn1, Nars1, Ndrg1, Neu3, Niban1, Nipsnap1, Nol10, Npl, Nr2e3, Nrn1, Nup93, Oasl1, Osgin1, Papss2, Paqr5, Pcsk6, Pfkp, Pgd, Pgm2, Phf10, Phgdh, Pif1, Pklr, Pm20d1, Pmvk,
Prrx1, Prss33, Prss41, Psat1, Pstpip2, Rec8, Reep6, Retsat, Rims4, Rnps1-ps, Rph3al, Rps2-ps10, Rps2-ps6, Rps4l, Sardh, Sbk1, Sc5d, Scamp5, Scarb1, Scd1, Sdf2l1, Sec13, Sec14l4, Sec23b, Selenbp1,
Serp1, Serpine1, Shmt2, Slc11a2, Slc16a3, Slc20a1, Slc25a15, Slc2a1, Slc2a5, Slc30a10, Slc35b1, Slc5a11, Slc6a9, Slc7a11, Slc7a5, Slc7a8, Slc9a3, Slco2b1, Smarcad1, Smoc1, Soat2, Sorl1, Spcs2, Sprr2a1, Sprr2a2,
Sprr2a3, Srxn1, Stip1, Stk40, Sulf2, Sult6b2, Syna, Tars1, Me1, Tcf23, Tdg, Tkfc, Tmem267, Tnip1, Trib3, Tubb2a, Tubb2b, Ugt1a7c, Ugt1a9, Unc5b, Upk3b, Wdfy1, Xlr4a, Yars1, Zfp598

Study: GSE127548
